FGD6
Homo sapiens, CM4AI KOLF21J CRISPRi Gene Perturbation Atlas, Harmonizome

Up-regulated genes (248):
A3GALT2, AADACL4, ABCA9, ABCC9, ACSL5, ADGRD2, ADRA1B, ADRB2, AGT, AICDA, AMMECR1, AMN, AMPD3, AMPH, ANGPTL3, ANGPTL7, ARHGEF10, ARMCX1, AZGP1, BIN2, BRICD5, BTN1A1, C11orf52, C1R, C9orf152,
CACNA2D4, CBX8, CCDC154, CCDC163, CD34, CD53, CDC20B, CDC37, CELSR2, CFAP119, CHRNA1, CKMT1A, CLEC4D, CLEC4G, CLNK, CLPSL2, CLRN1, COL5A2, COL9A2, CPHXL, CPSF4L, CRACDL, CREB3L3, CREBBP, CRISP1,
CTDSPL2, CTSS, CXorf65, DBH, DHRS2, DNAI7, DOCK8, ECE1, EIF4H, EXTL1, FAIM2, FAM167B, FAM177B, FBXO11, FCGR2A, FCRL5, FMO2, FNDC10, FNDC7, FTO, FXYD3, FZD1, GATA3, GDF9, GJA5,
GNG2, GNG8, GOLGA6A, GPR12, GPRC5A, GRM6, GSDME, GYPA, H2BC1, HDAC10, HK3, HRH1, IFIT2, ITGA10, ITGAD, ITGAL, ITGB2, ITK, IZUMO3, IZUMO4, JHY, KCNE4, KCNS1, KCNT1, KHDC3L,
KLF4, KLHL35, KRABD1, KY, LAMA4, LDHC, LILRA6, LOC114841035, LOC124906010, LRCOL1, LRTM3, LYPD5, MAGEA12, MAP1LC3C, MMP3, MOGAT3, MOGS, MRC1, MROH5, MS4A2, MSRA, MTMR8, MYOC, MZF1, NDNF,
NDRG1, NFIX, NHERF4, NHLRC4, NLRP6, NMBR, NOL12, NOTCH2NLB, NR1D1, NRSN1, NTRK1, NUTM2D, OCM, ODAD1, OOSP3, OR6J1, OXER1, P2RY8, PAGE4, PARP8, PAX7, PCDH9, PCDHB9, PCDHGA4, PCDHGB3,
PCDHGB5, PCDHGC3, PDE7B, PEAR1, PHOX2A, PIH1D2, PLA2G2C, PLPBP, POU3F4, PRAP1, PRDM9, PROX2, PRPH, PRR15L, PTCRA, PTGR2, PTP4A1, RASL10A, RHOJ, RNF24, RP1, RPA4, RSAD2, S100A10, S100Z,
SBK2, SCAMP5, SERPINA10, SERPINA11, SFN, SFRP5, SFTA2, SIX3, SLC15A5, SLC22A10, SLC2A7, SLC34A3, SLC4A1, SLFN14, SMCO3, SMIM45, SPAG6, SPATA3, SPATA31H1, SPDYE6, SPMIP2, SPMIP9, SPP2, SQOR, STAR,
STMND1, SULT1A3, TACSTD2, TAFA3, TAMALIN, TCN1, TDRD6, TEX52, THY1, TIGD3, TLE6, TMA7, TMCO5A, TMED6, TMEM119, TMEM190, TMEM215, TMEM225B, TMEM233, TMEM272, TMEM35A, TMEM88, TMIGD3, TMPRSS11A, TMPRSS11D,
TMPRSS7, TRIM9, TRPM1, TTC36, TUNAR, TWIST1, VAV1, VCAM1, VCX3A, VILL, VMO1, VPS35, VTCN1, WDR31, YPEL5, ZBED6, ZCCHC12, ZDHHC23, ZNF284, ZNF613, ZNF699, ZNF99, ZSCAN5B
